Organism: Homo sapiens
Source: Enrichr library RNAseq Automatic GEO Signatures Human
Set type: genes differentially expressed between conditions of a GEO RNA-seq study

Up-regulated or higher (250):
ABHD17A, ABI3, AC255361.1, ACVRL1, ADAM19, ADAMTS9, AFAP1L1, AGFG2, ANXA2, ARHGAP18, ARHGAP27, ARHGAP29, ARHGAP31, ARPC1B, ARRDC3, BAALC, BCL6B, BMERB1, BMP1, BMP2K, CA2, CAPN2, CARD8, CAVIN1, CD109,
CD276, CD93, CD99, CDC42EP1, CDH11, CDH13, CDH5, CDK17, CDYL2, CFLAR, CHST15, CMTM3, COL4A1, COL5A1, COL6A2, COLGALT1, CPM, CPNE8, CPXM1, CPXM2, CREG1, CSRP1, DAB2, DCBLD1, DGKD,
DIPK2B, DLL4, DOCK4, DOCK6, DOCK9, DYRK4, DYSF, ECE1, ECSCR, EDEM1, EFCAB14, EFEMP2, EFNB2, EGFL7, EHD4, EMP1, ENC1, EPHA2, ESAM, ESM1, ETS1, ETS2, FAM171A1, FBN1, FKBP9,
FLT4, FMNL3, FRMD8, FURIN, FZD4, GAS2L3, GIT2, GNG11, GNG2, GNS, GRK5, GRN, GYPC, HECW2, HEY1, HID1, HLA-E, HOPX, IDS, IGFBP4, IKBIP, IL6ST, ITGA2, ITGA5, ITPKB,
ITPRID2, ITPRIPL2, JAG2, JAK1, JAM3, JCAD, JUN, JUNB, KALRN, KCNN3, KDR, KITLG, KLF3, KLF6, KLHL5, LAMA4, LGALS8, LIMK2, LIMS1, LRP10, LRRC32, LRRC4, LRRC8C, LXN, MAP4K2,
MAP7D1, MAST4, MCAM, MGST2, MMP14, MMRN2, MTSS1, NBPF15, NDRG1, NEDD9, NHERF2, NIBAN2, NID1, NOS2, NOS3, NOTCH4, NPDC1, NR5A2, NRP1, NRP2, PAM, PCDH12, PCDH17, PCTP, PDE4B,
PDGFB, PEA15, PECAM1, PHC2, PIM3, PKIG, PLAU, PLEKHG1, PLK2, PLOD1, PLVAP, PLXND1, PMP22, POPDC1, PPM1F, PPP1R18, PREX1, PRKCH, PROS1, PRSS23, PTP4A3, PTPRM, RAB3D, RALB, RALGDS,
RAPGEF3, RASGRP3, RASIP1, RASSF2, RCSD1, RGL1, RGL2, RGS3, RGS5, RHOB, RHOC, RIN2, RNF103, RNF144A, RNF19A, SCHIP1, SEC14L1, SH2D3C, SH3BP5, SHROOM4, SIPA1, SIPA1L2, SLC16A3, SLC26A2, SLFN5,
SMAGP, SMOX, SMTN, SMURF2, SP6, SPARC, ST3GAL1, STARD13, STC1, STK10, SULF2, SVIL, SYNJ2, TACC1, TAL1, TANC1, TBC1D9, TCF4, TCP11L2, TECPR1, TFPI, THBD, TIE1, TIMP1, TIMP3,
TIPARP, TIPE1, TLNRD1, TM4SF18, TMC6, TMOD2, TNFAIP1, TNFAIP2, TNFRSF10D, TNS2, TOR4A, TP53INP1, TRIB3, TRPV2, TSPAN15, TUBB6, USP31, VAV3, VIM, VPS37B, WLS, WWTR1, ZDHHC21, ZNF710, ZSWIM8

Down-regulated or lower (250):
ADCY2, ADGRG2, AHCY, AIF1L, AK4, ALDH1B1, ALDH6A1, ALPL, AMMECR1, ANKS6, ANOS1, APELA, ASNS, ASS1, B3GALT1, B3GNT7, B4GALT4, BEND4, BRIP1, BST2, BUB1, BUB1B, CA11, CA14, CADPS2,
CCDC169, CCNB1IP1, CD200, CD24, CDC20, CDC25A, CDC6, CDCA2, CDCA7L, CDH3, CEBPZ, CENPH, CENPV, CHAF1A, CHEK2, CHRDL1, CHST6, CMTM4, CNKSR2, CNMD, CNTNAP2, COA7, COBL, COL26A1, CRIPTO,
CTBP2, CTSV, CXADR, DCLK1, DEK, DHRS3, DLG3, DNA2, DPYSL3, DTL, EARS2, ENAH, EPCAM, ERBB2, ERVMER34-1, ETV1, FAM111B, FAM131B, FAT3, FGF2, FHIP1A, FHL1, FOXH1, FRAT2, FST,
FZD5, FZD7, GABRB3, GINS1, GINS2, GLB1L3, GLDC, GPC3, GPC4, GPM6B, GPR176, GRK3, GRPR, H2AC21, H2AC7, H2BC10, H2BC17, H2BC5, H2BC7, H4C2, H4C9, HELLS, HLTF, HMGB3, HSPD1,
IARS1, ID4, IGF2BP3, IMPA2, IMPDH2, IPO5, ISOC2, JADE1, JARID2, KLHL23, KNOP1, KPNA2, L1TD1, LIN28A, LINC02210, LITAF, LPAR3, LPCAT1, LRAT, LRIG1, LRRN1, LSR, MAL2, MCM3, MCM4,
MFGE8, MGME1, MGST1, MMP24, MRPL42, MRS2, MSH6, MTA3, MTHFD2, NANOG, NASP, NELL2, NLN, NOLC1, NR6A1, NUSAP1, OCLN, OLFM1, OLFML3, ORC1, OTX2, PAICS, PAIP2B, PAK1, PARD3,
PARD6B, PARP1, PAWR, PBX1, PCDH18, PDE7A, PEBP1, PGM1, PGRMC1, PHC1, PHGDH, PIM2, PKDCC, PLEKHA5, PLP1, PMEL, POLD2, POLR3G, PPAT, PPM1B, PRIM1, PROM1, PSAT1, PSIP1, PTBP2,
PTMA, PTTG1, PYCR1, QPRT, RABGAP1L, RBPJ, RCOR2, RHBDL3, RIMS3, RND2, ROR1, RP11-10O17.1, RRAS2, SALL2, SALL4, SAPCD2, SCG5, SDC2, SEPHS1, SERBP1, SET, SFMBT1, SFRP1, SHMT2, SLC16A1,
SLC7A3, SMO, SNRPN, SPAG5, SPECC1, STK26, TC2N, TCEA1, TDRP, TENT5B, TERF1, TFDP2, THBS4, TMEM132B, TMEM132D, TMEM47, TMEM64, TRIM71, TTF2, TTK, TUB, TXLNG, UBE2C, UGP2, UGT8,
UNG, USO1, USP10, USP44, VRTN, WDHD1, ZDHHC22, ZFP42, ZIC3, ZNF107, ZNF121, ZNF208, ZNF219, ZNF397, ZNF398, ZNF525, ZNF551, ZNF589, ZNF649, ZNF721, ZNF724, ZNF732, ZNF788P, ZNF850, ZNF90

Gene list: Laminin-Guided Highly Efficient Commitment GSE85782 4
Study: GSE85782
